Organism: Homo sapiens
Source: Harmonizome dataset LINCS L1000 CMAP Signatures of Differentially Expressed Genes for Small Molecules
Set type: small molecule perturbation
Association: gene-small molecule associations by differential expression of gene following small molecule perturbation
Measurement: gene expression by L1000 assay

Increased expression (36):
1060P11.3, AKR1C3, AQP3, CCNG2, CDKN1B, CENPE, CPA3, DDAH2, EDN1, EFNA1, ERBB2, FHL1, FOXO4, GATA2, GNB5, GRN, GSDMB, HBP1, HERPUD1, HOPX, HSD17B11, JUP, KCNK1, MAOA, MFAP5,
MYO6, NDRG1, NQO1, PPL, RAB25, RNASE1, S100P, SOX4, TNFSF10, TPSAB1, TPSB2

Decreased expression (18):
CPE, EIF5, FOSL1, GRWD1, IL13RA2, JMJD6, KCTD12, NOLC1, ODC1, PNN, RRS1, SERPINA5, SLC5A6, STEAP1, STEAP3, TFF1, TFPI2, TMEM70

Gene set: BRD-U44700465_-666_HT29_6.0_h_10.0_um
